# CPC005 A375 6H-tetrindole mesylate-10.0

Organism: Homo sapiens
Source: Enrichr library LINCS L1000 Chem Pert
Set type: genes differentially expressed after treatment with a drug or compound
Resource: https://clue.io/

Up-regulated or higher (89):
ABR ADAMTS7 ADH5 AKR1A1 AKR1C2 ALG12 AOX1 APEH APOC1 APOC4 APOE APPBP2 ARFGAP1 ARHGAP28 ARHGEF3 ARID4B ASRGL1 BHLHE40 C1orf54 C2CD5 C5 CA12 CACNA1D CACYBP CBFA2T2
CDC16 CDC20 CDC45 CDH3 CEP76 CHAC1 CLEC4A CLIP1 CLPX CLTA CLU COCH COPS8 CPD CROCCP3 CYP2E1 DDR2 DIMT1 DLGAP4 DNMT3L DSG2 GCLC HBS1L HFE HS3ST3A1
HSD17B11 ICA1 IFT122 IGF1R IMPG1 INTS9 ITGA4 JUN KCNJ12 KIAA0509 KIF5B LDLRAP1 MAP2K2 MEAK7 MIA2 MLEC NAXD NCR1 NCR3 NOLC1 NOTCH1 NPM1 NUP93 PATJ PAX4
PDK3 PLCE1 PLP1 POU3F2 PPP1R14B PSMD10 PTK2B PYCR3 RENBP SMC1A TDRD3 TGFB2 ULK2 ZRSR2

Down-regulated or lower (58):
IGFBP3, RBMS1, EED, GAS7, QTGAL, IGFBP1, GGTLC2, DLEC1, BAMBI, VIPAS39, IL16, BAZ2A, ZNF862, HLA-DMA, AK2, TAF7L, BBIP1, APBB2, ABHD2, CALM1, ZNF83, CREB3L1, CLN5, KIF18B, RASGRF1,
LOC400084, DYNLL1, ABCB6, GABPA, BCL7A, MBNL1, RAB11FIP2, POP4, BCR, BTD, ADRA1A, EXOSC5, ADRB1, CCNF, MTERF3, RFX5, AHNAK, VGLL4, CTNNA1, ADCY2, LINC01565, BMAL1, KLK13, AOAH, FAM234B,
FIRRM, FGFR2, CD247, BRD4, PDE4DIP, ZNF821, NOP14-AS1, ASF1A
